Organism: Homo sapiens
Source: Enrichr library LINCS L1000 Chem Pert
Set type: genes differentially expressed after treatment with a drug or compound
Resource: https://clue.io/

Up-regulated or higher (22):
- HIF1A (hypoxia inducible factor 1 subunit alpha)
- ZZEF1 (zinc finger ZZ-type and EF-hand domain containing 1)
- DENND3 (DENN domain containing 3)
- MMP1 (matrix metallopeptidase 1)
- MTCL1 (microtubule crosslinking factor 1)
- SLC25A46 (solute carrier family 25 member 46)
- ZSCAN12 (zinc finger and SCAN domain containing 12)
- GDI2 (GDP dissociation inhibitor 2)
- CD320 (CD320 molecule)
- GNA15 (G protein subunit alpha 15)
- SKIC2 (SKI2 subunit of superkiller complex)
- BTBD7 (BTB domain containing 7)
- BCL2L10 (BCL2 like 10)
- ZNF839 (zinc finger protein 839)
- PLXNA1 (plexin A1)
- CRYZ (crystallin zeta)
- ZSCAN16 (zinc finger and SCAN domain containing 16)
- HLA-DRA (major histocompatibility complex, class II, DR alpha)
- ZYX (zyxin)
- ZP2 (zona pellucida glycoprotein 2)
- A1CF (APOBEC1 complementation factor)
- IGFBP1 (insulin like growth factor binding protein 1)

Down-regulated or lower (17):
- DLEC1 (DLEC1 cilia and flagella associated protein)
- PKIG (cAMP-dependent protein kinase inhibitor gamma)
- FXYD3 (FXYD domain containing ion transport regulator 3)
- ALOX5AP (arachidonate 5-lipoxygenase activating protein)
- ITGA2 (integrin subunit alpha 2)
- ARHGAP28 (Rho GTPase activating protein 28)
- MARS1 (methionyl-tRNA synthetase 1)
- APEH (acylaminoacyl-peptide hydrolase)
- INHBE (inhibin subunit beta E)
- GABBR2 (gamma-aminobutyric acid type B receptor subunit 2)
- ADCY9 (adenylate cyclase 9)
- CA12 (carbonic anhydrase 12)
- TAOK2 (TAO kinase 2)
- CCND3 (cyclin D3)
- NOTCH1 (notch receptor 1)
- CLEC4A (C-type lectin domain family 4 member A)
- BRD3OS (BRD3 opposite strand)

Gene set: CPC008 VCAP 6H-ncgc00238536-01-10.0
